Organism: Homo sapiens
Source: Harmonizome dataset Carcinogenome Chemical Perturbation Carcinogenicity Signatures
Set type: small molecule perturbation
Association: gene-small molecule perturbation associations by differential expression of gene following small molecule perturbation
Measurement: gene expression by L1000 assay

Increased expression (30):
UBQLN2 EVL INPP4B LOC122526780 DDIT4 ABHD6 CIAO3 ATP11B INTS3 LCN2 SFTPB PPP1R13B MTHFD2 HERPUD1 HERC6 CXCR4 RXYLT1 NMU KCNK1 P4HTM DDX42 PLS1 CXCL2 KLHDC2 EIF4EBP1
NUCB2 DIPK1A ABHD4 FAIM SNX7

Decreased expression (18):
PLK1, DNM1L, ZNF586, NT5DC2, PCNA, NGRN, VAT1, PLEKHJ1, MRPS2, ST6GALNAC2, LDHD, FGFR4, SLC35F2, TLE1, LRRC41, OXA1L, TCF21, ECHDC1

Gene set: CRCGN014_HEPG2_24H:K14
p-chloroaniline 40.2 um perturbation at 24 h in HEPG2 (Carcinogenome)
